# SLX9

Organism: Homo sapiens
Source: CM4AI KOLF21J CRISPRi Gene Perturbation Atlas, Harmonizome

Up-regulated genes (602):
A2ML1, ABCA3, ABCC6, ABHD10, ABLIM2, ACADL, ACCS, ACMSD, ACSL6, ADCK2, ADCY6, ADGRB1, ADO, AGAP5, AGAP9, AK7, ALDH16A1, ALDH4A1, ALKBH2, AMFR, AMOT, AMZ2, ANK1, AP4B1, APOBEC3G,
APOL2, APOM, ARF3, ARFGAP1, ARFGEF3, ARHGDIG, ARHGEF33, ARHGEF35, ARID3A, ARL1, ARMC5, ARTN, ASAH2B, ASB6, ASCC3, ASCL5, ASPG, ATP2A1, AURKC, B3GNT7, BAALC, BBS2, BCL11B, BCL7A, BCO2,
BCR, BMP2, BOK, BOLA2B, BPGM, C1orf202, C6orf52, C9orf40, CA10, CA12, CACNG5, CADM4, CAPN5, CASP10, CASP2, CASP8, CASP9, CCDC102A, CCDC107, CCDC125, CCDC146, CCDC15, CCDC91, CCDC93, CCNL2,
CCNQ, CCPG1, CCT6B, CD163L1, CD226, CDC42EP2, CDH20, CDK3, CEACAM19, CEBPD, CELF5, CENPT, CEP164, CEP192, CEP63, CFAP251, CFAP68, CHRM3, CHRNA5, CHRNB4, CHST10, CIMIP2C, CINP, CLDND1, CLEC2L,
CLVS1, CMTM2, CMTM3, CMYA5, CNKSR3, CNTN2, COA3, COL5A3, CORIN, COX4I1, CPEB3, CPLANE2, CRACD, CREB5, CREBL2, CRPPA, CSF1, CTSA, CXCL3, CXCR6, CYP19A1, CYP2J2, CYP4F12, DALRD3, DAPK2,
DCC, DCLRE1A, DDHD2, DENND6A, DENND6B, DEPDC7, DHRS12, DHRS4, DHX16, DIPK1B, DLL3, DMGDH, DNAAF8, DNAH3, DNAJC2, DNAJC25, DNAL4, DPF1, DSC3, DTX3L, DUSP10, DYDC2, DYNLT3, E2F6, EAF2,
EAPP, EEF1A2, EEF2, EGFL7, ELOVL7, EMC10, EMID1, EPCIP, EPS8L1, EPS8L2, ERBB2, ERF, ERICH6B, ESF1, ESPN, ESR2, ETFRF1, ETV1, F12, F2RL1, FAAP24, FADS3, FAM110A, FAM131B, FAM13C,
FAM156A, FAM186B, FAM217A, FAM219A, FANCE, FBF1, FDXACB1, FHIP2A, FILIP1, FLACC1, FLCN, FLII, FLT3, FOXB1, FRS3, FTO, FXYD5, FZD3, FZD7, G0S2, GABRA4, GABRG2, GCC1, GEMIN7, GHRL,
GLI1, GLRA1, GLRB, GLRX2, GMPPA, GNB5, GNG2, GOLGA3, GOLGA6L9, GOSR1, GPAT2, GPATCH4, GPHRA, GPKOW, GPLD1, GPR156, GPX7, GRAMD1C, GRIA1, GRIP1, GRM5, GSS, GSTA4, H2AC11, H2AC8,
H2AZ1, H3C12, HACD4, HACL2, HAGH, HAS2, HCN3, HERC2, HEXD, HRK, HSD17B14, HSPA1B, HTRA1, HTRA2, IBA57, IBTK, IFFO1, IKBKE, IL34, INO80, INO80B, INPPL1, INSL6, INTS6L, IQANK1,
IRAK2, IRAK3, IRAK4, IRS4, ITGA3, ITGA5, ITPRID2, ITPRIPL2, JPH4, KAT2B, KCNC1, KCND1, KCNJ14, KCNK15, KCNN3, KCNQ5, KDM4D, KDM8, KIF6, KLRK1, KMO, LAMB2, LDOC1, LEFTY2, LGALS3,
LILRB3, LIMK2, LITAF, LMF1, LMF2, LRCH4, LRFN1, LRFN2, LRRC49, LRRC4B, LRRC51, LRRC63, LRRC9, LRRCC1, LTBP3, LTBP4, LYPD5, LYSMD4, MANSC1, MAP2, MAPRE3, MAPT, MARCHF4, MATK, MCOLN1,
MDGA2, MDK, MED20, MED8, MEI4, MEIOC, MEIS2, METTL25, MGST2, MICAL2, MIIP, MMP17, MMP23B, MMP9, MOB3C, MON1A, MOV10, MPP7, MRPL58, MS4A4A, MSANTD7, MT1E, MTM1, MTMR6, MTSS1,
MTSS2, MTURN, MTX2, MUC12, MYB, MYCBP, MYG1, MYO15B, MYO5A, MYRIP, MZB1, NAB2, NALF2, NANOGP8, NEK7, NFIC, NFKBIA, NFYA, NIPSNAP3A, NIT1, NKAIN2, NLGN2, NLRX1, NMNAT3, NOB1,
NODAL, NOTCH2NLA, NPIPA6, NPPC, NSG1, NTN1, NUDT1, NUDT12, NUP210L, ODF4, ORAI1, P4HA3, PABIR1, PADI1, PAQR8, PARP12, PARVA, PCBP4, PCDHA12, PCDHA5, PCGF6, PCP4, PCSK6, PCSK7, PDE2A,
PDLIM3, PDZK1, PELO, PEX3, PHF20L1, PIGM, PIH1D1, PIK3R1, PINLYP, PIP4P1, PITRM1, PLA2G7, PLCE1, PLSCR3, POGLUT2, POLE2, POMT2, PPFIA3, PPIA, PPM1N, PPP1CB, PPP1R1A, PPP1R1C, PRCP, PRDM4,
PRKG2, PRLR, PRNP, PROK2, PROM2, PRR5L, PRSS27, PSTPIP2, PTP4A2, PXN, RAG1, RAPGEF3, RARRES1, RCBTB2, RCE1, RGL1, RGPD5, RGPD8, RHBDF1, RHOB, RINL, RIPOR3, RMC1, RNASE9, RNASEL,
RNF212, RNF215, ROGDI, RP2, RPH3AL, RRP8, RTN1, RUBCNL, RUMY4, SCAND3, SCGB2B2, SCRN3, SCX, SEC11A, SELENOT, SEM1, SERPINB6, SFRP4, SGMS2, SH2B2, SH2D3A, SHANK3, SHCBP1, SHFL, SHISA2,
SHKBP1, SHROOM2, SIGIRR, SLC17A9, SLC25A28, SLC25A30, SLC25A53, SLC26A8, SLC27A3, SLC2A11, SLC35B3, SLC38A10, SLC39A3, SLC41A2, SLC44A4, SLC48A1, SLC7A10, SMAD7, SMCHD1, SMIM10L2A, SMIM10L2B, SMIM13, SNAI2, SNAPIN, SNRPD1,
SOHLH2, SPACA6, SPATA6L, SPDYE1, SPDYE2, SPDYE2B, SPRYD4, SPTSSB, SSTR2, ST6GAL2, STAT4, STAT5A, STOX1, STX1B, STXBP2, SULT4A1, SUV39H2, SVOPL, SYCE1L, SYNDIG1L, SYNJ1, SYNJ2BP, TAFA1, TCN2, TCP11L2,
TDRD7, TERF2IP, TESK1, TFAP2C, TFAP2E, THAP5, THBS3, THEMIS2, TIGD4, TIMMDC1, TINCR, TIRAP, TK2, TLR7, TMCC2, TMCO4, TMED5, TMEM115, TMEM14A, TMEM158, TMEM165, TMEM186, TMEM222, TMEM266, TMEM39B,
TMEM80, TNIP3, TNNC2, TNS4, TOM1, TPH2, TPMT, TRAPPC1, TRAPPC10, TRIM35, TRIM37, TRMT13, TRMT61B, TROAP, TRPV4, TSACC, TSC22D3, TSPAN13, TTC14, TTC6, UBC, UBE2J1, UBE2Q1, UNC50, UNC5C,
UNC5D, UPP1, USH2A, USP31, UTF1, VASH2, VEPH1, VSIG1, VSIG10L, WBP2, WBP2NL, WDR77, WDR91, WNT5B, WSB2, XKR8, XPA, YPEL3, YPEL4, ZBTB48, ZBTB49, ZC3H12A, ZDHHC21, ZFP41, ZFP69,
ZFYVE1, ZHX1, ZNF18, ZNF189, ZNF304, ZNF333, ZNF391, ZNF394, ZNF415, ZNF418, ZNF454, ZNF548, ZNF578, ZNF582, ZNF624, ZNF670, ZNF75D, ZNF77, ZNF776, ZNF8, ZNF836, ZNF845, ZNF852, ZNF91, ZNG1C,
ZSCAN26, ZSWIM1
